# CPC013 VCAP 24H-BRD-U82589721-10.0

Organism: Homo sapiens
Source: Enrichr library LINCS L1000 Chem Pert
Set type: genes differentially expressed after treatment with a drug or compound
Resource: https://clue.io/

Up-regulated or higher (126):
- PLXDC1 (plexin domain containing 1)
- ABCC3 (ATP binding cassette subfamily C member 3)
- DSP (desmoplakin)
- CREBBP (CREB binding lysine acetyltransferase)
- CDC25B (cell division cycle 25B)
- SLC22A1 (solute carrier family 22 member 1)
- CANT1 (calcium activated nucleotidase 1)
- NUP50 (nucleoporin 50)
- SOD2 (superoxide dismutase 2)
- H1-4 (H1.4 linker histone, cluster member)
- ALDOA (aldolase, fructose-bisphosphate A)
- ATP6V0E1 (ATPase H+ transporting V0 subunit e1)
- STK17A (serine/threonine kinase 17a)
- KLC2 (kinesin light chain 2)
- CCND3 (cyclin D3)
- HTR3A (5-hydroxytryptamine receptor 3A)
- CREBZF (CREB/ATF bZIP transcription factor)
- NEU2 (neuraminidase 2)
- GRB10 (growth factor receptor bound protein 10)
- TDRD3 (tudor domain containing 3)
- ANO1 (anoctamin 1)
- HINT1 (histidine triad nucleotide binding protein 1)
- PTPN6 (protein tyrosine phosphatase non-receptor type 6)
- KAT6A (lysine acetyltransferase 6A)
- B3GALT2 (beta-1,3-galactosyltransferase 2)
- IL16 (interleukin 16)
- PAXBP1 (PAX3 and PAX7 binding protein 1)
- ITGB6 (integrin subunit beta 6)
- GNAQ (G protein subunit alpha q)
- DUSP3 (dual specificity phosphatase 3)
- ZBTB3 (zinc finger and BTB domain containing 3)
- CCN2 (cellular communication network factor 2)
- PRR15L (proline rich 15 like)
- DFFB (DNA fragmentation factor subunit beta)
- ASPH (aspartate beta-hydroxylase)
- KCNK1 (potassium two pore domain channel subfamily K member 1)
- CYP2A7 (cytochrome P450 family 2 subfamily A member 7)
- EDA2R (ectodysplasin A2 receptor)
- SOX11 (SRY-box transcription factor 11)
- DEPDC5 (DEP domain containing 5, GATOR1 subcomplex subunit)
- FAM234B (family with sequence similarity 234 member B)
- FGA (fibrinogen alpha chain)
- URI1 (URI1 prefoldin like chaperone)
- SPPL2B (signal peptide peptidase like 2B)
- ARSD (arylsulfatase D)
- COL9A2 (collagen type IX alpha 2 chain)
- MDN1 (midasin AAA ATPase 1)
- DYRK1B (dual specificity tyrosine phosphorylation regulated kinase 1B)
- PLSCR2 (phospholipid scramblase 2)
- NFIB (nuclear factor I B)
- PPP1R17 (protein phosphatase 1 regulatory subunit 17)
- PNKP (polynucleotide kinase 3'-phosphatase)
- PLSCR3 (phospholipid scramblase 3)
- SLC3A2 (solute carrier family 3 member 2)
- ATP1B2 (ATPase Na+/K+ transporting subunit beta 2)
- DEPTOR (DEP domain containing MTOR interacting protein)
- DTNB (dystrobrevin beta)
- IGFBP1 (insulin like growth factor binding protein 1)
- GUCA1A (guanylate cyclase activator 1A)
- GNPDA1 (glucosamine-6-phosphate deaminase 1)
- DIP2C (DIP2 acetate--CoA ligase C (putative))
- SLC29A1 (solute carrier family 29 member 1 (Augustine blood group))
- ADAMTSL3 (ADAMTS like 3)
- ARHGAP33 (Rho GTPase activating protein 33)
- DNAJC24 (DnaJ heat shock protein family (Hsp40) member C24)
- CCHCR1 (coiled-coil alpha-helical rod protein 1)
- RPP38 (ribonuclease P/MRP subunit p38)
- ARHGAP35 (Rho GTPase activating protein 35)
- ATG9A (autophagy related 9A)
- AP3S2 (adaptor related protein complex 3 subunit sigma 2)
- PDGFRA (platelet derived growth factor receptor alpha)
- FERMT1 (FERM domain containing kindlin 1)
- LIMCH1 (LIM and calponin homology domains 1)
- RFPL2 (ret finger protein like 2)
- LMX1B (LIM homeobox transcription factor 1 beta)
- SMYD3 (SET and MYND domain containing 3)
- PODXL (podocalyxin like)
- RFX1 (regulatory factor X1)
- SRGN (serglycin)
- ABI2 (abl interactor 2)
- PLXNA1 (plexin A1)
- SQLE (squalene epoxidase)
- FPR3 (formyl peptide receptor 3)
- KLHL21 (kelch like family member 21)
- DLAT (dihydrolipoamide S-acetyltransferase)
- NR0B2 (nuclear receptor subfamily 0 group B member 2)
- PSMG1 (proteasome assembly chaperone 1)
- ZNF174 (zinc finger protein 174)
- KATNA1 (katanin catalytic subunit A1)
- RPA1 (replication protein A1)
- COG7 (component of oligomeric golgi complex 7)
- CPOX (coproporphyrinogen oxidase)
- CCND2 (cyclin D2)
- CAPZA2 (capping actin protein of muscle Z-line subunit alpha 2)
- SLC30A10 (solute carrier family 30 member 10)
- IDH2 (isocitrate dehydrogenase (NADP(+)) 2)
- PDE4DIP (phosphodiesterase 4D interacting protein)
- DNAH9 (dynein axonemal heavy chain 9)
- TNFAIP8 (TNF alpha induced protein 8)
- CD84 (CD84 molecule)
- DHTKD1 (dehydrogenase E1 and transketolase domain containing 1)
- RHOV (ras homolog family member V)
- DUSP22 (dual specificity phosphatase 22)
- ARL4D (ARF like GTPase 4D)
- FOSL1 (FOS like 1, AP-1 transcription factor subunit)
- AURKA (aurora kinase A)
- RPL31 (ribosomal protein L31)
- MBNL1 (muscleblind like splicing regulator 1)
- EN1 (engrailed homeobox 1)
- ABCF1 (ATP binding cassette subfamily F member 1)
- CSPP1 (centrosome and spindle pole associated protein 1)
- HECA (HECA ribonucleoprotein granule regulator)
- SIKE1 (suppressor of IKBKE 1)
- GUF1 (GTP binding elongation factor GUF1)
- RPL18 (ribosomal protein L18)
- ELK4 (ETS transcription factor ELK4)
- REG1CP (regenerating family member 1 gamma, pseudogene)
- DDR1 (discoidin domain receptor tyrosine kinase 1)
- ACOX3 (acyl-CoA oxidase 3, pristanoyl)
- GABRR2 (gamma-aminobutyric acid type A receptor subunit rho2)
- G3BP1 (G3BP stress granule assembly factor 1)
- CELF2 (CUGBP Elav-like family member 2)
- KLHL35 (kelch like family member 35)
- HDC (histidine decarboxylase)
- SRC (SRC proto-oncogene, non-receptor tyrosine kinase)
- CEP164 (centrosomal protein 164)

Down-regulated or lower (125):
- ABCF2 (ATP binding cassette subfamily F member 2)
- LRP3 (LDL receptor related protein 3)
- CDC42 (cell division cycle 42)
- CFI (complement factor I)
- GPATCH1 (G-patch domain containing 1)
- KCNF1 (potassium voltage-gated channel modifier subfamily F member 1)
- IL17RC (interleukin 17 receptor C)
- EMC9 (ER membrane protein complex subunit 9)
- LAMP2 (lysosome associated membrane protein 2)
- CORO1A (coronin 1A)
- KARS1 (lysyl-tRNA synthetase 1)
- FBN2 (fibrillin 2)
- HMBS (hydroxymethylbilane synthase)
- DHRS2 (dehydrogenase/reductase 2)
- IL1R1 (interleukin 1 receptor type 1)
- KRT31 (keratin 31)
- PPAN (peter pan homolog)
- TFIP11 (tuftelin interacting protein 11)
- PLS1 (plastin 1)
- PYCR3 (pyrroline-5-carboxylate reductase 3)
- ADCY9 (adenylate cyclase 9)
- NSUN7 (NOP2/Sun RNA methyltransferase family member 7)
- C2CD2 (C2 calcium dependent domain containing 2)
- SKP1 (S-phase kinase associated protein 1)
- KLK13 (kallikrein related peptidase 13)
- SEC61A2 (SEC61 translocon subunit alpha 2)
- IDH1 (isocitrate dehydrogenase (NADP(+)) 1)
- ZNF148 (zinc finger protein 148)
- DENR (density regulated re-initiation and release factor)
- CHRNA3 (cholinergic receptor nicotinic alpha 3 subunit)
- CBFA2T2 (CBFA2/RUNX1 partner transcriptional co-repressor 2)
- NAP1L1 (nucleosome assembly protein 1 like 1)
- ATG4A (autophagy related 4A cysteine peptidase)
- ADGRE3 (adhesion G protein-coupled receptor E3)
- CCNF (cyclin F)
- IKBKB (inhibitor of nuclear factor kappa B kinase subunit beta)
- JCHAIN (joining chain of multimeric IgA and IgM)
- GNG5 (G protein subunit gamma 5)
- ZNF787 (zinc finger protein 787)
- ATP2A3 (ATPase sarcoplasmic/endoplasmic reticulum Ca2+ transporting 3)
- ATP6V0A1 (ATPase H+ transporting V0 subunit a1)
- FBLN2 (fibulin 2)
- CHIC2 (cysteine rich hydrophobic domain 2)
- CDS2 (CDP-diacylglycerol synthase 2)
- ANXA2P1 (annexin A2 pseudogene 1)
- ADD3 (adducin 3)
- CHKB (choline kinase beta)
- CCL8 (C-C motif chemokine ligand 8)
- GJD2 (gap junction protein delta 2)
- LINC00574 (long independently transcribed non-coding RNA 574)
- ZNF407 (zinc finger protein 407)
- CGREF1 (cell growth regulator with EF-hand domain 1)
- GLP1R (glucagon like peptide 1 receptor)
- CHRDL1 (chordin like 1)
- IER3IP1 (immediate early response 3 interacting protein 1)
- ALPG (alkaline phosphatase, germ cell)
- CACYBP (calcyclin binding protein)
- GNAI2 (G protein subunit alpha i2)
- H2BC8 (H2B clustered histone 8)
- CDV3 (CDV3 homolog)
- NGRN (neugrin, neurite outgrowth associated)
- BATF (basic leucine zipper ATF-like transcription factor)
- CASP2 (caspase 2)
- ZNHIT3 (zinc finger HIT-type containing 3)
- ACTL7B (actin like 7B)
- GYS1 (glycogen synthase 1)
- ANXA2P2 (annexin A2 pseudogene 2)
- SNTB2 (syntrophin beta 2)
- KCNJ13 (potassium inwardly rectifying channel subfamily J member 13)
- CCNC (cyclin C)
- LRBA (LPS responsive beige-like anchor protein)
- ALMS1 (ALMS1 centrosome and basal body associated protein)
- PROS1 (protein S)
- CST8 (cystatin 8)
- ATAD2 (ATPase family AAA domain containing 2)
- CRYGC (crystallin gamma C)
- GPR161 (G protein-coupled receptor 161)
- CR2 (complement C3d receptor 2)
- ME2 (malic enzyme 2)
- ALDH9A1 (aldehyde dehydrogenase 9 family member A1)
- RUFY3 (RUN and FYVE domain containing 3)
- IGF2R (insulin like growth factor 2 receptor)
- CD6 (CD6 molecule)
- FBXO11 (F-box protein 11)
- EPOR (erythropoietin receptor)
- CDC14B (cell division cycle 14B)
- IFT122 (intraflagellar transport 122)
- ARHGDIA (Rho GDP dissociation inhibitor alpha)
- DUSP3 (dual specificity phosphatase 3)
- CDH4 (cadherin 4)
- PGRMC1 (progesterone receptor membrane component 1)
- CCL17 (C-C motif chemokine ligand 17)
- KYAT3 (kynurenine aminotransferase 3)
- CAMK4 (calcium/calmodulin dependent protein kinase IV)
- ALDOA (aldolase, fructose-bisphosphate A)
- DSG2 (desmoglein 2)
- FBP2 (fructose-bisphosphatase 2)
- GPER1 (G protein-coupled estrogen receptor 1)
- MBNL2 (muscleblind like splicing regulator 2)
- DBNDD1 (dysbindin domain containing 1)
- CCT2 (chaperonin containing TCP1 subunit 2)
- ACTL8 (actin like 8)
- CSGALNACT2 (chondroitin sulfate N-acetylgalactosaminyltransferase 2)
- CENPS (centromere protein S)
- GINS2 (GINS complex subunit 2)
- TGFBR2 (transforming growth factor beta receptor 2)
- NRP1 (neuropilin 1)
- IGFALS (insulin like growth factor binding protein acid labile subunit)
- DUSP26 (dual specificity phosphatase 26)
- AXIN1 (axin 1)
- BPESC1 (blepharophimosis, epicanthus inversus and ptosis candidate 1)
- GABRG2 (gamma-aminobutyric acid type A receptor subunit gamma2)
- TIMM17B (translocase of inner mitochondrial membrane 17B)
- CIAPIN1 (cytokine induced apoptosis inhibitor 1)
- COPZ1 (coat protein complex I subunit zeta 1)
- IFNW1 (interferon omega 1)
- CLEC1B (C-type lectin domain family 1 member B)
- CLEC2B (C-type lectin domain family 2 member B)
- NRG1 (neuregulin 1)
- KAT8 (lysine acetyltransferase 8)
- ZSCAN18 (zinc finger and SCAN domain containing 18)
- ACO2 (aconitase 2)
- DPYD (dihydropyrimidine dehydrogenase)
- EVX1 (even-skipped homeobox 1)
- BID (BH3 interacting domain death agonist)
